P53 Shapes Landscape Chronic GSE102796 1
Homo sapiens, Enrichr library RNAseq Automatic GEO Signatures Human

Study: GSE102796
Set type: genes differentially expressed between conditions of a GEO RNA-seq study

Up-regulated or higher (250):
ABCA3, ABCC3, ABHD16A, ABLIM2, AC009299.4, ACP2, ACTR3C, ADAMTSL2, ADCK2, ADGRB2, ADGRG5, ADRA2C, AGTRAP, AHRR, ALDH16A1, ALDH1A3, ANKH, ANTKMT, AOC1, ARHGAP4, ARHGEF16, ARSA, ARTN, ASS1, ATP13A2,
ATP6V0E2, ATP9A, B3GNT2, B3GNT3, BCAM, BSG, CALU, CARD11, CBX3, CCDC61, CCM2, CCND2, CDH13, CERCAM, CFAP74, CHCHD2, CHLSN, CHPF2, CHRNB1, CHST12, CHST13, CHST15, CLDN3, CLDN4, CLDN7,
CLIP2, COBL, COL18A1, COL6A1, CORO1A, COXFA4, CRACR2B, CRELD2, CST3, CTSC, CXCR4, CYSRT1, DPP7, DPY19L1, EBF3, EBF4, EFNB3, EGFL7, ELMO3, EMC10, ENTPD2, ENTREP2, EPCAM, EPDR1, EPHB2,
EPHB4, EPHB6, EPS8L2, EXOC4, FAAH, FAM110C, FAM120C, FAM20C, FAM3C, FASTK, FASTKD4, FBXL6, FGF3, FKBP14, FSCN1, FSTL3, G6PD, GAS6, GET4, GNG4, GPAA1, GPR143, GPR35, GRIN1, GUSB,
H1-2, H2AC6, H2BC12, H2BC21, HAGHL, HAS3, HERPUD2, HIBADH, HOOK2, HOXA11, HOXA7, HOXA9, HPDL, HUNK, ICA1, IDUA, IGSF8, IL17D, IL17RB, INTS1, IQANK1, ISM1, JAG2, KBTBD2, KCNH2,
KDELR1, KDELR2, KIFC2, KLHL35, LENG8, LIME1, LIMK1, LPCAT1, LRATD2, LTBP4, MARVELD1, MBOAT7, MDFI, METRN, MGAT3, MIB1, MICAL1, MICALL2, MNX1, MOB3A, MPLKIP, MST1R, MT-CO1, MT-CO2, MT-CO3,
MTRNR2L1, MTRNR2L10, MTRNR2L11, MTRNR2L12, MTRNR2L4, MTRNR2L6, MTRNR2L8, MYRF, NAPRT, NEIL1, NES, NFE2L3, NPDC1, NPTXR, NSUN5P1, NTSR1, NUDCD3, OBSL1, OLFM1, OSBPL3, PAQR4, PCDHGB5, PDE3B, PDIA4, PEX6,
PFKL, PGAP6, PITPNM1, PLEKHH1, PLP2, PLXNA3, PLXNB2, PNKP, POLD2, POLM, PPARG, PPFIA3, PPIA, PPP1R12C, PRKAR1B, PURB, QPCTL, RFLNB, RHBDF1, RNF208, RP11-187C18.3, RPH3AL, RPP25, RUSF1, SACK1H,
SAPCD2, SBK1, SDC1, SERINC2, SH3BP1, SIRPA, SLC12A4, SLC12A9, SLC27A3, SLC39A4, SLC4A2, SLC4A3, SLC52A2, SLC52A3, SLC9A3, SMIM22, SND1, SNX13, SORCS2, SPTBN2, SSR2, ST14, SULF2, SUMF2, SUN1,
SYP, THEM6, TMED4, TMEM106B, TMEM176A, TMEM184A, TMEM198, TMEM209, TMEM238, TMEM63A, TMUB1, TNS2, TP53, TPP1, TPRN, TRBV30, TSEN34, TTYH3, UBXN4, UNC93B1, URGCP, WWC3, ZBED10P, ZDHHC4, ZNF853

Down-regulated or lower (250):
ABL2, ACTG1, ACTL6A, ADCY7, AEBP2, AL513412.1, ANAPC5, ANKFN1, ANO2, ANXA1, AP2B1, AP2M1, AP3S1, ARHGAP30, ARMC8, ATF7IP, ATN1, BAZ2A, BBX, BICD1, BPTF, BRAP, C12orf75, CAMK1D, CAND1,
CASC3, CAVIN1, CCDC43, CCDC50, CCDC77, CCDC91, CCN1, CD163L1, CDC42EP1, CDC42EP4, CEBPG, CLASP2, CNOT2, COMMD2, COPB2, CORO1C, CRACR2A, CSF2RA, CTNNAL1, DAB2, DBR1, DCUN1D1, DDIT3, DDX47, DENR,
DERA, DHX36, DHX40, DHX8, DMAC2, DNAJC7, DNM1L, DUSP14, DUSP16, DUSP6, DYRK2, ECT2, EIF2A, EIF2B1, EIF4A2, EXT1, FAM131A, FGFR1OP2, FKBP4, FLNC, FNDC3B, FOXJ2, FOXK2, FRS2, FTSJ3,
FXR1, FYTTD1, GALNT4, GAN, GAPDH, GATA6, GDA, GFM1, GMPS, GNA13, GPRC5A, HEG1, HSPA1A, HSPA6, IGF2BP2, INTS13, ISCU, JPT1, KCNN4, KDM5A, KDM5B, KIF13A, KPNA2, KPNA4, KRAS,
KRT31, KRT81, LARP4, LDHB, LRCH3, LSM14A, MAGEB2, MAGI1, MAP3K14, MB21D2, MBNL1, MED1, MED13L, MED21, METAP2, MFN1, MIA, MITF, MLF2, MRPL42, MRPL47, MRPL51, MRPS35, MSL2, MYH3,
NACA, NAP1L1, NDUFA9, NECAP1, NECTIN3, NKIRAS2, NMD3, NOL11, NR1D1, NUMBL, OPA1, OXSR1, PARL, PCNP, PDP1, PDZRN3, PEX5, PHC1, PHC3, PIK3CA, PLCXD2, PLEKHA5, PPARGC1A, PPFIBP1, PPHLN1,
PPP1CC, PPP1R12A, PRDM4, PROCR, PRR11, PRR13, PTPN7, PTPRB, QKI, RAB43P1, RAD52, RASSF3, RASSF8, RECQL, REP15, RESF1, RHOF, RIMKLB, RIN2, RNF7, RP11-201K10.3, RPL24, RPL35A, RPL6, RPS20P35,
RPS6KB1, RPSA, RYBP, RYR2, SARNP, SBNO1, SCYL2, SENP5, SH3BGRL, SH3RF2, SIAH2, SIK3, SINHCAF, SLC25A3, SMIM10L1, SNF8, SPARC, SPRING1, SRGAP1, SRP68, SSH2, STK38L, STOM, STRAP, SUPT6H,
SYTL2, TAOK1, TBCCD1, TBL1XR1, TEAD4, TFG, TIAM2, TIGAR, TLE1, TMEM120B, TOMM70, TPI1, TRAFD1, TWF1, U2SURP, UBALD2, UBE2L6, UBTD2, UBXN7, UNC13D, USP13, USP19, WBP11, WNK1, WSB2,
WWTR1, XPOT, YEATS2, ZC3H11B, ZNF146, ZNF185, ZNF197, ZNF260, ZNF384, ZNF420, ZNF461, ZNF462, ZNF486, ZNF529, ZNF569, ZNF570, ZNF585A, ZNF605, ZNF621, ZNF639, ZNF664, ZNF714, ZNF781, ZNF850, ZNF875
